Set: Betamethasone dipropionate_hTERT-HPNE
Species: Homo sapiens
Database: Harmonizome dataset Tahoe Therapeutics Tahoe 100M Perturbation Atlas
Description: Betamethasone dipropionate perturbation in hTERT-HPNE cell line (Tahoe Therapeutics)
Set type: drug perturbation
Association: gene-drug perturbation associations by differential expression of gene following drug perturbation
Measurement: gene expression by RNA-seq

Increased expression (100):
- FN1 (fibronectin 1)
- SERPINE1 (serpin family E member 1)
- AKAP12 (A-kinase anchoring protein 12)
- COL1A1 (collagen type I alpha 1 chain)
- HIPK2 (homeodomain interacting protein kinase 2)
- PAPPA (pappalysin 1)
- LTBP1 (latent transforming growth factor beta binding protein 1)
- TANC2 (tetratricopeptide repeat, ankyrin repeat and coiled-coil containing 2)
- HLA-B (major histocompatibility complex, class I, B)
- TPT1 (tumor protein, translationally-controlled 1)
- STXBP5 (syntaxin binding protein 5)
- ROBO2 (roundabout guidance receptor 2)
- EPS8 (EGFR pathway substrate 8, signaling adaptor)
- LPP (LIM domain containing preferred translocation partner in lipoma)
- DNER (delta/notch like EGF repeat containing)
- VCL (vinculin)
- SSBP2 (single stranded DNA binding protein 2)
- IGF1R (insulin like growth factor 1 receptor)
- CAVIN1 (caveolae associated protein 1)
- ASAP1 (ArfGAP with SH3 domain, ankyrin repeat and PH domain 1)
- HMGA2 (high mobility group AT-hook 2)
- ZFP36L1 (ZFP36 like 1 zinc finger CCCH-type)
- GBE1 (1,4-alpha-glucan branching enzyme 1)
- MAML2 (mastermind like transcriptional coactivator 2)
- LDHA (lactate dehydrogenase A)
- POTEF (POTE ankyrin domain family member F)
- MED13L (mediator complex subunit 13L)
- AHNAK (AHNAK nucleoprotein)
- COL3A1 (collagen type III alpha 1 chain)
- PDE4D (phosphodiesterase 4D)
- PID1 (phosphotyrosine interaction domain containing 1)
- LOX (lysyl oxidase)
- PTPRG (protein tyrosine phosphatase receptor type G)
- IMMP2L (inner mitochondrial membrane peptidase subunit 2)
- SH3RF3 (SH3 domain containing ring finger 3)
- ASPH (aspartate beta-hydroxylase)
- PRKG1 (protein kinase cGMP-dependent 1)
- PTX3 (pentraxin 3)
- FKBP5 (FKBP prolyl isomerase 5)
- PTMA (prothymosin alpha)
- SLC7A2 (solute carrier family 7 member 2)
- ANKRD28 (ankyrin repeat domain 28)
- ANXA2 (annexin A2)
- MYH9 (myosin heavy chain 9)
- APP (amyloid beta precursor protein)
- VGLL3 (vestigial like family member 3)
- PALM2AKAP2 (PALM2 and AKAP2 fusion)
- WSB1 (WD repeat and SOCS box containing 1)
- SRGN (serglycin)
- CDH13 (cadherin 13)
- AGAP1 (ArfGAP with GTPase domain, ankyrin repeat and PH domain 1)
- PRELID2 (PRELI domain containing 2)
- MT2A (metallothionein 2A)
- JAK1 (Janus kinase 1)
- IGF2 (insulin like growth factor 2)
- MACF1 (microtubule actin crosslinking factor 1)
- IGF2BP2 (insulin like growth factor 2 mRNA binding protein 2)
- IRS2 (insulin receptor substrate 2)
- HSP90AA1 (heat shock protein 90 alpha family class A member 1)
- FNDC3A (fibronectin type III domain containing 3A)
- NAA16 (N-alpha-acetyltransferase 16, NatA auxiliary subunit)
- ACTG1 (actin gamma 1)
- ROBO1 (roundabout guidance receptor 1)
- PTPRM (protein tyrosine phosphatase receptor type M)
- TMEM87A (transmembrane protein 87A)
- TPM4 (tropomyosin 4)
- MBNL1 (muscleblind like splicing regulator 1)
- SIPA1L1 (signal induced proliferation associated 1 like 1)
- PSD3 (pleckstrin and Sec7 domain containing 3)
- ZC3HAV1 (zinc finger CCCH-type containing, antiviral 1)
- NAP1L1 (nucleosome assembly protein 1 like 1)
- RBMS3 (RNA binding motif single stranded interacting protein 3)
- ZFHX3 (zinc finger homeobox 3)
- MAGI2 (membrane associated guanylate kinase, WW and PDZ domain containing 2)
- SPTBN1 (spectrin beta, non-erythrocytic 1)
- NPAS2 (neuronal PAS domain protein 2)
- PPP1R15A (protein phosphatase 1 regulatory subunit 15A)
- HNRNPA2B1 (heterogeneous nuclear ribonucleoprotein A2/B1)
- AKAP13 (A-kinase anchoring protein 13)
- HNRNPU (heterogeneous nuclear ribonucleoprotein U)
- FARP1 (FERM, ARH/RhoGEF and pleckstrin domain protein 1)
- DIP2C (DIP2 acetate--CoA ligase C (putative))
- RPL26 (ribosomal protein L26)
- INTS6 (integrator complex subunit 6)
- AEBP2 (AE binding protein 2)
- CRIM1 (cysteine rich transmembrane BMP regulator 1)
- ARHGAP22 (Rho GTPase activating protein 22)
- EGLN1 (egl-9 family hypoxia inducible factor 1)
- SFTPA2 (surfactant protein A2)
- DDR2 (discoidin domain receptor tyrosine kinase 2)
- RERE (arginine-glutamic acid dipeptide repeats)
- ACTR3 (actin related protein 3)
- ANKRD11 (ankyrin repeat domain 11)
- ZFAND5 (zinc finger AN1-type containing 5)
- RPS8 (ribosomal protein S8)
- FUS (FUS DNA/RNA binding protein)
- NEDD4 (NEDD4 E3 ubiquitin protein ligase)
- UGP2 (UDP-glucose pyrophosphorylase 2)
- ATP2B4 (ATPase plasma membrane Ca2+ transporting 4)
- CEMIP (cell migration inducing hyaluronidase 1)

Decreased expression (100):
GAPDH, VIM, INHBA, NDRG1, STC1, MMAB, CD44, ATP13A3, P4HB, SGIP1, PLOD2, ARHGAP21, FTL, ERO1A, UACA, RUNX1, ITGA2, ELL2, CXCL8, P4HA1, PDE8A, LGALS1, LOC112694756, PABPC1, MARCKS,
MYO10, ITGB1, TFPI, TM4SF1, SIPA1L3, HILPDA, DCBLD2, RNF145, PHLDA1, SMAD3, FNDC3B, UBA6, PLPP3, ADGRB3, MAP1B, RICTOR, NR3C1, FRMD6, EMP1, PFN1, IER3, PITPNC1, REV3L, SLC2A3, TOP2A,
TRIO, COL6A3, ADAMTS16, LMAN1, SLC6A6, ARRDC3, ADM, COL1A2, TPI1, ANO6, KLF7, FOSL1, NGLY1, GPHN, DLG1, INSIG1, RARS1, MRPS6, ADAMTS6, RAI14, PLEKHA5, B2M, APAF1, USP3, BHLHE40,
IL6, IKBIP, DUSP10, ZNF292, SHB, PIK3C2A, LAMC1, PJA2, AXL, LHFPL2, ETS1, KMT2E, CALU, CHD1L, PTBP3, VEGFC, RAI1, JARID2, HSP90AB1, LRIG1, SNX9, NT5E, TAPBP, TEAD1, GOLGA4
